Organism: Homo sapiens
Source: Harmonizome dataset NIBR DRUG-seq U2OS MoA Box Gene Expression Profiles
Set type: drug perturbation
Association: gene-drug perturbation associations by differential expression of gene following drug perturbation
Measurement: gene expression by RNA-seq

Increased expression (8):
MYL6, TIMM8B, RPL28, TNNT1, NNMT, COX7C, UPP1, GNG5

Decreased expression (4):
- TMEM45A (transmembrane protein 45A)
- DHRS2 (dehydrogenase/reductase 2)
- KLK6 (kallikrein related peptidase 6)
- HSPA1A (heat shock protein family A (Hsp70) member 1A)

Set: AB-61-FY15_10uM
Dose=10uM (Novartis)
